Organism: Homo sapiens
Source: Enrichr library LINCS L1000 Chem Pert
Set type: genes differentially expressed after treatment with a drug or compound
Resource: https://clue.io/

Up-regulated or higher (106):
- COL4A3 (collagen type IV alpha 3 chain)
- PRDX1 (peroxiredoxin 1)
- DNAJA2 (DnaJ heat shock protein family (Hsp40) member A2)
- CBLL1 (Cbl proto-oncogene like 1)
- C11orf71 (chromosome 11 open reading frame 71)
- TAF4 (TATA-box binding protein associated factor 4)
- SMYD3 (SET and MYND domain containing 3)
- IGFALS (insulin like growth factor binding protein acid labile subunit)
- CYTH1 (cytohesin 1)
- BCL6 (BCL6 transcription repressor)
- RASGRF1 (Ras protein specific guanine nucleotide releasing factor 1)
- ETF1 (eukaryotic translation termination factor 1)
- RAB11FIP2 (RAB11 family interacting protein 2)
- IL11RA (interleukin 11 receptor subunit alpha)
- DNAH3 (dynein axonemal heavy chain 3)
- ABHD2 (abhydrolase domain containing 2, acylglycerol lipase)
- IGF2R (insulin like growth factor 2 receptor)
- BMP10 (bone morphogenetic protein 10)
- THRA (thyroid hormone receptor alpha)
- EPOR (erythropoietin receptor)
- HEMK1 (HemK methyltransferase 1, mitochondrial release factors N(5)-glutamine)
- IL12A (interleukin 12A)
- NOL3 (nucleolar protein 3)
- ING1 (inhibitor of growth family member 1)
- ACO2 (aconitase 2)
- IL16 (interleukin 16)
- CPSF7 (cleavage and polyadenylation specific factor 7)
- ITGA10 (integrin subunit alpha 10)
- TBC1D1 (TBC1 domain family member 1)
- NCK2 (NCK adaptor protein 2)
- HS3ST3A1 (heparan sulfate-glucosamine 3-sulfotransferase 3A1)
- AQP9 (aquaporin 9)
- NRSN2 (neurensin 2)
- CCNB2 (cyclin B2)
- CLCNKB (chloride voltage-gated channel Kb)
- LAP3 (leucine aminopeptidase 3)
- CPN2 (carboxypeptidase N subunit 2)
- LGI1 (leucine rich glioma inactivated 1)
- DECR2 (2,4-dienoyl-CoA reductase 2)
- KIF1B (kinesin family member 1B)
- TCP11L1 (t-complex 11 like 1)
- RNF34 (ring finger protein 34)
- CTRB2 (chymotrypsinogen B2)
- FEV (FEV transcription factor, ETS family member)
- WIPF2 (WAS/WASL interacting protein family member 2)
- TRIM13 (tripartite motif containing 13)
- ITGA1 (integrin subunit alpha 1)
- ZNHIT2 (zinc finger HIT-type containing 2)
- ADRA2B (adrenoceptor alpha 2B)
- ADCY9 (adenylate cyclase 9)
- IGHM (immunoglobulin heavy constant mu)
- PRCP (prolylcarboxypeptidase)
- RB1 (RB transcriptional corepressor 1)
- IFT81 (intraflagellar transport 81)
- BTBD2 (BTB domain containing 2)
- DMWD (DM1 locus, WD repeat containing)
- NPDC1 (neural proliferation, differentiation and control 1)
- ATP6V0A1 (ATPase H+ transporting V0 subunit a1)
- ASB4 (ankyrin repeat and SOCS box containing 4)
- FBXO11 (F-box protein 11)
- FAT1 (FAT atypical cadherin 1)
- EHD2 (EH domain containing 2)
- ACBD3 (acyl-CoA binding domain containing 3)
- FBXO24 (F-box protein 24)
- NRF1 (nuclear respiratory factor 1)
- C1orf35 (chromosome 1 open reading frame 35)
- KCNK15 (potassium two pore domain channel subfamily K member 15)
- ACAA2 (acetyl-CoA acyltransferase 2)
- INF2 (inverted formin 2)
- EPS15 (epidermal growth factor receptor pathway substrate 15)
- ARID5B (AT-rich interaction domain 5B)
- BUB1 (BUB1 mitotic checkpoint serine/threonine kinase)
- DPT (dermatopontin)
- ADCYAP1 (adenylate cyclase activating polypeptide 1)
- SLC14A2 (solute carrier family 14 member 2)
- ZNHIT6 (zinc finger HIT-type containing 6)
- AOX1 (aldehyde oxidase 1)
- ADRA1A (adrenoceptor alpha 1A)
- FRZB (frizzled related protein)
- ERG (ETS transcription factor ERG)
- ADRA2A (adrenoceptor alpha 2A)
- CASP6 (caspase 6)
- DPM2 (dolichyl-phosphate mannosyltransferase subunit 2, regulatory)
- ITGA2B (integrin subunit alpha 2b)
- CLDN15 (claudin 15)
- ZNF783 (zinc finger protein 783)
- BMAL1 (basic helix-loop-helix ARNT like 1)
- GNL3L (G protein nucleolar 3 like)
- CENPS (centromere protein S)
- NPHP4 (nephrocystin 4)
- OR10J1 (olfactory receptor family 10 subfamily J member 1)
- PKLR (pyruvate kinase L/R)
- ARIH1 (ariadne RBR E3 ubiquitin protein ligase 1)
- CYP51A1 (cytochrome P450 family 51 subfamily A member 1)
- CCDC59 (coiled-coil domain containing 59)
- CFH (complement factor H)
- IFNA2 (interferon alpha 2)
- NRTN (neurturin)
- CYP1A2 (cytochrome P450 family 1 subfamily A member 2)
- JAK3 (Janus kinase 3)
- ZNHIT3 (zinc finger HIT-type containing 3)
- NTRK2 (neurotrophic receptor tyrosine kinase 2)
- ARFIP1 (ARF interacting protein 1)
- DAPK1 (death associated protein kinase 1)
- APBA1 (amyloid beta precursor protein binding family A member 1)
- TGM2 (transglutaminase 2)

Down-regulated or lower (74):
BLVRB, CCDC81, F7, ERBB3, IGFBP1, METTL4, ANXA11, EMC7, AICDA, GAR1, CTTN, CLN3, FDFT1, ABCC3, ARHGAP26, ADAMTS7, CDK13, EHD3, CASR, ATP6V1C1, NUP88, MELK, ISYNA1, TFAP2A, ABCA5,
CARMIL1, GYPA, DCAF11, FAM149B1, CYP3A43, CCHCR1, NOX4, E2F3, FERMT2, EEF1D, CYSLTR2, CPS1, NRG1, FAM163A, EIF4B, GNA15, SLC25A16, RAC2, ARHGAP35, CLDN7, EPHA3, ABCA6, HCG4B, AAK1, ATXN7L1,
CMKLR1, HDC, TSPAN3, CREM, DNTTIP2, DIRAS3, JPT2, CALU, AQP1, MVB12B, H3C11, ADK, WNT6, BCKDK, APOA1, SYK, CPNE6, ARMC9, NUP188, KCNA6, ATP6V1D, GBP2, KANSL2, CIB2

Set: CPC005 HCC515 6H-hydrocortisone hemisuccinate-10.0
